Organism: Homo sapiens
Source: Enrichr library L1000 Kinase and GPCR Perturbations
Set type: genes differentially expressed after knockdown, knockout, mutation or overexpression of the named gene
Resource: https://clue.io/

Up-regulated or higher (300):
ACACB, ADAMTS13, ADARB1, AFP, AHI1, AKAP9, ALAS1, AMH, ANKRA2, ANKRD26, AP4E1, APAF1, APOL6, ARHGAP11A, ARHGAP19, ARHGAP29, ARHGAP45, ARHGEF11, ARL6IP4, ARSD, ASF1B, ATAT1, ATP10D, ATP5F1A, ATP6AP2,
ATRAID, AURKA, B3GALT4, BAIAP2L2, BBS7, BIN3, BLZF1, BMPR2, BRCC3, BTK, BUD31, C14ORF56, C6orf120, CACNA1B, CACTIN, CADPS, CAND1, CATSPERB, CCDC57, CCDC68, CCDC7, CCL8, CCNB1, CCT6A, CDC14A,
CDC42EP2, CDK13, CELA3A, CEND1, CFAP74, CHCHD7, CHD3, CIDEA, CNN2, CNOT8, CNR2, COL5A3, COL6A1, CORO2A, CRYZL1, CSF1, CYFIP2, DAP3, DAXX, DELE1, DGKZ, DHDDS, DHODH, DIS3, DLGAP5,
DMD, DNAH3, DNAJC15, DOP1A, DRICH1, DUSP9, DZANK1, EEF1A1, EHD1, ELOVL2, EMC1, EML2, EML3, EPPK1, EXT1, FAM216A, FANCF, FASN, FBXO22, FGF2, FHIP2B, FLJ11710, FLJ20712, FSHR, GCKR,
GEMIN7, GGA2, GIMAP5, GNL3, GNPTAB, GPLD1, GPR137, GPR21, GRPEL1, GYS2, H2AC4, HHIPL2, HIPK3, HPS6, HSPA8, IFNA10, IFNA6, IL15, IL33, IRGQ, JPH2, KCNJ5, KDM3B, KIAA0586, KLRD1,
KRABD4, KRT85, LAMA1, LAMA2, LAMTOR2, LARS2, LATS1, LCN1, LEP, LGALS14, LILRB5, LINC01558, LINC01711, LLPH, LOC100129361, LOC100130741, LOXL3, LRRC37BP1, LTF, LYRM1, LYVE1, MAPK14, MAU2, MCTS1, MED6,
METTL2B, MIEF1, MMD, MON1B, MPHOSPH9, MRPL18, MRPL22, MTMR12, MTRF1, MTRF1L, N4BP2L2, NGLY1, NKAIN1, NMBR, NMNAT2, NOP16, NPM1, NPR3, NTRK3, NUS1P3, OCEL1, OGFOD2, OPA1, OR3A2, PARP6,
PCBD1, PDCD2, PDE1C, PDS5B, PECR, PEX1, PIGB, PIGN, PLA2G4A, PLAGL2, PLCB3, PMS2P5, POGLUT2, POLG, POP7, POT1, PPIAL4A, PPP1R2, PPY, PREB, PRMT1, PRMT7, PROP1, PSG1, PSMA3,
PSMD9, PTPRG, PUF60, PVT1, PWP2, QRICH1, RAB20, RALGAPB, RAP1GAP2, RBM10, RBM26, REM1, RFPL1S, RGN, RHEB, RNASEH2B, RNF185, RNPS1, RPA4, RPH3A, RPL13, RPL13A, RPL19, RPL23AP32, RPL27,
RPL29, RPL36, RPL4, RPL8, RPL9, RPS19, RPS3A, RPS6, RRP8, RTF1, SACS, SAFB, SEC31B, SERTAD3, SETBP1, SIGLEC8, SLBP, SLC15A1, SLC15A3, SLC16A5, SLC19A3, SLC2A9, SLC4A5, SMAD2, SMAP1,
SMIM7, SNAPC5, SNRPE, SP110, SQSTM1, SSH3, ST13, STRN4, SVEP1, SYNGR3, TAF6L, TBC1D2B, TBR1, TCP1, TK2, TLE6, TM2D3, TMEM106B, TP53I11, TPT1, TRAIP, TRAP1, TRAPPC2L, TRAV8-3, TRIM14,
TRIP11, TRMU, TTR, TTYH1, TUSC2, TXNRD1, TYMP, U2AF1, UBC, VPS4B, WAPL, XPO4, YJU2, ZBTB1, ZBTB18, ZFAND1, ZIC4, ZNF217, ZNF446, ZNF480, ZNF593, ZNF668, ZNF749, ZNF79, ZSCAN5A

Down-regulated or lower (300):
ABCF2, ABHD17B, ABLIM1, ADAM19, ADAM20, ADAM30, ADCY8, AGFG2, AIRIM, AKAP6, ANO2, ANP32A, ANXA1, APOBEC2, ARHGEF16, ARHGEF28, ATP4A, ATP6V0A4, ATP6V1C1, AZGP1P1, BCOR, BET1L, BORCS6, BRINP3, C1orf159,
C22orf46P, C2orf42, CABP2, CAPN2, CATR1, CCDC28B, CCDC40, CCDC86, CCL11, CD27, CD6, CDC20, CDK6, CENPE, CEP76, CFAP298, CHPF, CHRNA4, CLDN9, CLOCK, CNTFR, CORO7, CPE, CRABP1, CRX,
CST8, CTDSP2, CXCL3, CYB5R2, DCAKD, DHX34, DIPK1A, DLG4, DNAH17, DOC2B, DOHH, DRP2, DTNA, DTX2, EDC3, EGOT, EMSY, EPX, ERC2-IT1, ERN1, EXTL3, F11R, FANCI, FBXO4, FLJ13224,
FNBP1L, FNDC8, FOXN1, FUZ, GAB1, GABRA3, GAST, GBX2, GFOD2, GFRA2, GGT1, GIPR, GJA8, GNAO1, GNAT1, GP2, GP6, GPR25, GPR68, GRAP2, GRIK4, GRK6, GSTM2, H2AC14, HABP4,
HAS2, HNRNPUL2, HOXC8, HRAS, HRH2, HRH3, HS3ST1, IBSP, IDH3B, IFNGR2, IGLV6-57, IHH, IL23A, IL26, IL36A, IL36G, ILRUN, IMPG2, INSIG1, IRGC, IZUMO4, KCMF1, KCNK10, KCNMA1, KCNS1,
KCTD17, KDM5B, KDM6B, KIF14, KLF8, KLRG1, KRT3, KRT8, KRT83, KRTAP5-9, LARGE1, LBX1, LIN37, LINC01565, LMBR1L, LOC100288594, LOC399491, LOC400084, LOC57399, LOC729164, LPCAT3, LRRC15, LRRC61, LTB4R2, LYPLA2P1,
MAP3K1, MAPK8IP2, MBD1, MCM5, METAP1, MIF, MLEC, MLL4, MRPS34, MTHFR, MUC2, MUSK, MYH15, NAGLU, NAIP, NCOA1, NCOA3, NDOR1, NEU3, NFE2L1, NME1, NOS1AP, NPAS3, NPY2R, NRG2,
NSG1, OCM2, ODF1, OR1F2P, OR2F1, OR7C1, OTUD3, OVOL2, OXR1, P2RY10, PAFAH1B1, PAFAH2, PAN2, PAQR5, PCDHA10, PCDHA2, PDLIM7, PDX1, PHAF1, PHF7, PICK1, PIWIL2, PKD2L1, PKP4, PLA2G3,
PLPPR3, PLXNB3, POLR2L, POLR3F, POM121L2, POU3F1, POU3F4, PPP1R2C, PSMB5, RAB3A, RALGPS1, RAP1GDS1, RARG, RBM22, RBM25, RECQL5, RENBP, RFC2, RFX2, RHBG, RHO, RNF121, RNF13, RORA, RPL7A,
RPN1, RPS18, RRM1, RSPH6A, RTEL1, RUFY2, RUNX2, RXYLT1, SEC14L4, SGPL1, SIGLEC5, SIM2, SLC12A5, SLC22A8, SLC30A4, SLC36A1, SLC38A7, SLC4A1AP, SLC52A1, SLC66A1, SLC6A7, SLC9A2, SLK, SMR3A, SOX30,
SPDEF, SRD5A3, SRP19, SSTR3, STN1, STYK1, SYTL2, TAL1, TBC1D29P, TBX4, TBXAS1, TCP10L3, TECTA, TFDP2, TFDP3, TFEC, THAP3, TIAL1, TMEM127, TMEM176B, TMEM222, TMEM50A, TMPRSS2, TNFRSF10D, TOLLIP,
TOR1AIP1, TP53AIP1, TP53TG5, TPMT, TPP1, TRPA1, TRPM6, TRPV4, TRPV6, TSPO2, TSSK1B, TUBA3C, UAP1L1, UBTD1, USP34, USP7, XIST, ZBTB7C, ZDHHC13, ZMAT5, ZNF280B, ZNF532, ZNF609, ZSCAN12, ZXDC

Gene set: CELSR3 knockdown 96h A549
